# 14d HCB

Organism: Rattus norvegicus
Source: Enrichr library TG GATES 2020
Set type: genes differentially expressed in rat or human cells and tissues after a compound
Resource: https://toxico.nibiohn.go.jp/english/

Genes (733):
Zfp189, Tfec, Tor3a, Slc25a13, Fgf23, Rb1, Fcgr2b, Tmem62, Gls2, LOC102554026, Psma2, Fn3k, Lcmt1, Anks4b, Mcm10, Selenbp1, P2ry2, Rbm38, Mst1, H1f10, Fbp1, Pelo, Cyfip2, Raph1, Nipal2,
Gpbp1, Gstt1, Gnat3, Cyp2d4, Chac2, Paqr7, Ch25h, H1f0, Abcb1a, Acot12, Arhgap6, Cyp4b1, Tom1l2, Cndp2, Eif2b3, Hdc, Zcchc24, Mt2, Timm10b, Zeb2, Jam2, Zfp266, Plin3, Akap12, Usp38,
Rdx, Reep5, Slc38a4, Syne2, Rras, Serinc5, Prnp, Tsku, Sec14l2, Twnk, Kmo, Nqo1, Erp44, Gstp3, Ldhd, Igf2bp3, Ephx1, Slc66a2, Wfdc21, Igfbp5, Smim22, Hpse, Acot2, Got1, Zfand2a,
Sema3c, Dimt1, Ugcg, Igfbp7, Zwint, Tmem204, Kyat1, Glrx2, Cpa3, Enc1, Arhgap12, Cxcl12, Metap1d, Prcp, Rsrp1, R3hdm2, Abcg5, Bcl2l11, Pttg1, Anpep, Scn3b, Apoa4, Tmx4, LOC684841, Arl6ip1,
Hykk, Tinagl1, Ang, Glyat, RT1-S3, C2h4orf46, Atp5if1, Tma16, Spryd7, Apol7a, Pm20d2, Serpinb9, Isg20, Itgal, Emc1, Tm2d3, Cd83, Parp4, Agmat, Np4, Dstl1, Rnf144a, Tacr1, Stard10, Aqp7,
Anxa3, Il2rg, Slc37a4, Pcolce, Psma7, Gdf11, Dap, Tusc3, Ppm1k, Ppp1r3b, Ap1s2, H2al2l, Klf4, Prodh1, Il6r, Trub1, Grk5, Foxo3, Fam13c, Ano7, GM20498, Pygl, Ero1b, Gja4, Ssx2ip,
Rgs5, LOC102557498, Elovl6, Tmem50b, Rhbdd3, Id4, Herpud1, Cma1, Psma4, Abcc6, Col1a2, Oaf, H6pd, Alas1, Psmb4, Adrm1, Tet3, Cldn25, Sesn2, H2AW, Dhdds, Nim1k, Gaa, Map2k6, Ctf1,
Nox4, Helz2, Grin2c, Me3, Cyp4a1, Dlgap1, Usp14, Oasl2, Psmd13, Pmepa1, Ptprf, Spin4, Nagk, Abcg8, Tceal1, Ramp2, Akr1c8, ALDR5, Ifit3, Ebpl, Ass1, Fdft1, Gnmt, Il1r1, Nectin3,
Nob1, Chd7, Cc2d1b, Trim37, Dusp1, Dlgap5, Cd14, Creg1, Bdh1, Mmgt1, Clec14a, Coq10a, Tmem163, Unkl, Cmya5, Gpld1, Scrn2, Mgat4b, Lbp, Ehhadh, Adgrf5, LOC102546784, Trib1, Crem, Il6st, Nfyb,
Sri, Aadat, Mvk, Tatdn3, Kiaa0040, Sez6, Prxl2a, Ccnd1, Vps37b, Onecut1, Kcnj8, Rexo2, Atp2b2, Socs3, Agxt, Sardh, Rnase4, Myh7b, DYNLT1A, Adora2a, Them7, Plaat1, Mgst2, Cobll1, Cavin3,
C10h5orf15, Ghrl, Mafb, Aplnr, Ca1, Mreg, Malsu1, Tbc1d8b, Slc2a9, Lss, Spon2, Slc43a1, Slc44a4, Insig1, Cd163, LOC102549203, Glyctk, Htatip2, Acer2, Tmem97, Nucb2, Lancl1, Cep76, Tgfbr1, Vgll4,
Fgl1, Hmgcs2, Rab11fip5, Slc22a8, Gprc5c, Avpi1, Cystm1, Psmd2, Me1, Akap8l, Pld1, Larp1b, Aldh1a1, Rab40b, Mapkapk2, Bbox1, Ddhd1, Mroh7, Eif4ebp3, Slc48a1, Gstm2, Gsta4, Plpp3, Vwa8, Por, Fdps,
Igfbp3, Pcp4, Gstm4, Tm7sf2, Gjd3, Sowahc, Ppm1j, Hnrnpa2b1, Ecscr, Tsc22d1, Ca8, Ankrd46, Ica1, Slc6a12, Rcn1, Dusp6, Inhba, Npdc1, Ccl21, Stbd1, Ugt2b34, Ddit3, Tlcd1, Edc3, Hycc2,
G0s2, Gck, Mvd, Cyp2t1, Sulf2, Nr3c1, Pdhx, LOC102550606, Pla2g12a, Phgdh, Zdhhc2, Kynu, Gclm, Spic, Cemip, Sumf2, Sqle, Papss2, Srsf1, Jcad, Ca14, Aoc1, Kdr, Cyp1a1, Prodh2,
Pmm1, Slc22a7, Dpyd, Gstm7, Timp1, Clybl, Zdhhc23, Slc3a2, Ca2, Adhfe1, Slc25a48, Khk, Prss23, Gsr, Psma1, Fabp12, Dab1, Krt4, Kif26b, Cox17, Tef, Usp9x, Csrp2, Inhbb, Sult1c2a,
Gstm3, Cxcl1, Adam23, Neurl3, Rapgef2, Sds, Tob1, Mylk, Gpat4, Rgs3, Slc6a13, Ndrg2, Timp3, Alas2, Dact1, Tmem144, Tifa, Mrpl49, Abcc3, Impact, Sox17, Onecut2, Vwf, Aldh3a1, Irf7,
Zbtb20, Anxa7, Fam171a1, Hmcn1, Cimap1b, Asrgl1, Fam117b, Pklr, Col4a3, Slc25a15, Snx10, Ammecr1l, Ppcs, Yeats4, Rbfa, Inhbe, Slc30a10, Mmd2, Rex1bd, Elovl5, Tgfbi, PRSS43, Vipr1, Lrsam1, Xpnpep2,
Obi1, Setd4, Limch1, Clec2d2l2, Large1, Pals2, Igfals, Krt79, Abhd4, Gucy1b2, Slc1a3, Apmap, Gucd1, Reep1, Slco2b1, Rbp2, Vps26a, Afap1l2, Tinf2, Hsd17b7, Reep6, Spsb4, Hibch, Retreg1, Tle1,
Fam220a, Mtmr7, Rtp3, Pdgfrb, Abhd1, Cyp4f6, Plekhf1, Adh4, Lsp1, Stx2, Uggt1, Crym, Zfp697, Slc38a3, Pm20d1, Ripk4, Nxt2, Mfsd2a, Xiap, Acad9, Mertk, Mal2, Mmp2, Wwp1, Paqr9,
Ackr5, Adipor2, Gucy1a1, Slc25a25, Hlcs, Pdzph1, Ubl4a, Hao2, Lrp5, Clec4m, Steap3, Itga7, Ugt2b1, Cyp26b1, Hebp2, LOC100911033, Jak3, Msmo1, Dab2, Carhsp1, Asns, N4bp2, Ier2, Chchd6, C8h11orf52,
Spink1, Cltb, Ahctf1, Tspan12, Cd276, Ratnp-3b, Klf9, Nol3, Fbxo27, LOC102546766, Coq8a, Abhd2, Lat, App, Aldh1a7, Abcc8, Tkfc, Pradc1, Vav2, Lgalsl, Echdc1, Cldn10, Tp53i11, Nfia, Sh3yl1,
Acyp2, Ddb2, Dyrk2, Erg28, Hyal3, Fabp4, Gja5, Zfp68, Nfib, Lyst, Gpt2, Adgrv1, Ehbp1, Ca3, Etfdh, Slc66a3, Slc6a9, Ctsd, Sebox, Lmo7, Acox3, Acss2, Islr, Mpg, Psmc4,
Acadm, Hdhd3, Egln3, Cyp51, Gsta3, Ipo11, Kctd6, Plin2, Lpl, Thnsl1, Aspg, Lox, Alcam, Ptprs, Psmb7, Angptl4, Msh3, Akr1c1, Smagp, Bcl6b, Tmem184c, Greb1l, Psmb3, Arpp19, Psmc5,
St6galnac4, Idi1, Id2, Samd8, Tent2, Chpt1, Sync, Cers6, Txnl1, Ivd, Cyp2j3, Stat3, Arhgef26, Comtd1, Pik3c2g, Dpys, Ptprm, Rmdn2, Adra1b, Prss8, Ackr3, Glod5, Mnd1, Fahd1, Pcdh17,
Hyls1, Prkd3, Mrps18b, Csf2rb, TIC1, Pmvk, Kcns3, Fam89a, Stard3nl, Polr1f, Atp1b1, Fgfr3, Cyp3a23-3a1, Prkab1, Rbbp8, Dipk2a, Procr, Stxbp6, Enpp1, Sc5d, Hivep1, Nrg1, Cyp1a2, C2cd2l, Apex1,
Hsd17b2, Tmem86a, Tgm1, Fabp7, Angpt2, Hoga1, Stac3, LOC102546432, Rgs16, Nap1l1, Hacl1, Cebpz, Slc16a10, Nt5e, Psma5, Mybl1, Pi4k2b, Ciao2b, Daam1, Lrtm2, Elapor1, Adam15, Kxd1, Gadd45a, Pdzrn3,
Cdc50b, Trak1, Atxn7l1, Gstt3, Ca4, Klf12, Nfix, Cyp2u1, Hck, Apbb3, Agtr1a, Cited2, C1qtnf1, Slco1a6, Atxn1l, Smoc1, Fmo5, Fchsd2, Trib3, Krt87, Acadsb, Ipo4, Gbp2, Ripk2, Acat2,
Foxn3, Nr1h4, Ppp1r14a, Hhex, Nrep, Ugt2a1, Gcgr, Ca5a, Manba, Nt5dc1, Olr59, Extl1, Fbln5, Rnf14, Aen, Epcam, St6galnac3, Pdcl3, Fmo3, Mcpt1, Bmf, Ubqln2, Bmp6, Dennd2a, Spin2b,
Rdh11, Vegfb, Psmb5, Slc13a4, LOC134484068, B4galnt1, Bex3, Psmd14, S1pr1, Sik2, Lgals3, Ptprd, Rgs4, Ufd1, Snap29, Ugp2, Ugt2b34l1, Col13a1, Pcdh18, Shb, Ipp, Cib2, Cdkn1a, C8h11orf65, Sectm1b,
Zfp758, Josd2, Rnf144b, Rnf39, Pcsk9, Cetn4
